Set: GSE233647 4 V 5 DOCETAXEL HUMAN
Species: Homo sapiens
Database: Enrichr library RummaGEO DrugPerturbations 2025
Study: GSE233647
Set type: genes differentially expressed after treatment with a drug or compound
Resource: https://rummageo.com/

Up-regulated or higher (1531):
AARS1, AATF, ABCA2, ABCA7, ABCB1, ABCB6, ABCC2, ABCD4, ABHD15, ABHD17A, ABHD3, ABHD4, ABL1, ABL2, ACAA2, ACAD11, ACADVL, ACAP2, ACOT4, ACVR1B, ADAM10, ADAM17, ADAM22, ADAM9, ADAMTS12,
ADCY8, ADGRG2, ADGRG6, ADH5, ADPGK, ADRB1, ADSS1, AGBL2, AGBL5, AGER, AGFG1, AGL, AGPAT5, AGTPBP1, AHDC1, AHNAK2, AKAP10, AKAP13, AKR1B1, AKR1E2, ALDH16A1, ALDH3A2, ALKBH8, ALX1, AMFR,
AMOTL2, ANGPTL4, ANKH, ANKRD1, ANKRD11, ANKRD13A, ANKRD18B, ANKRD2, ANKRD34B, ANKRD52, ANKRD7, ANKRD9, ANO4, ANP32A, ANP32B, ANP32E, ANTXR1, ANXA1, ANXA2R, AOC2, AP1G1, AP1M2, AP4S1, APBB1IP, APBB2,
APLP2, APOBEC3F, APOC1, APP, AREG, AREL1, ARF6, ARHGAP17, ARHGAP4, ARHGAP40, ARHGAP5, ARHGEF10, ARHGEF12, ARHGEF17, ARHGEF19, ARHGEF2, ARHGEF26, ARHGEF39, ARID4B, ARK2N, ARL6IP1, ARL6IP5, ARMC8, ARMCX1, ARMCX2,
ARMCX4, ARPC5, ARPC5L, ARSJ, ASB5, ASB7, ASCC1, ASL, ASPH, ATAD1, ATE1, ATF4, ATL3, ATOSA, ATP10A, ATP10D, ATP11B, ATP1B1, ATP1B3, ATP6V0A1, ATP6V1E1, ATP6V1H, ATXN1L, ATXN2, ATXN7,
AVL9, B3GALNT2, B3GLCT, B3GNT5, B3GNT9, B4GALNT1, B4GALT1, B4GALT6, BACE2, BARHL2, BASP1, BATF2, BAZ1A, BAZ1B, BAZ2A, BCAM, BCAT1, BCL2L13, BCL3, BCL6B, BCL9L, BDNF, BEST3, BICD2, BICDL1,
BIRC2, BKGD, BLTP2, BMAL1, BMERB1, BMP2K, BMP5, BMPR1A, BNC1, BPNT2, BRD9, BRDT, BRI3BP, BRMS1L, BTBD10, BTBD7, BTG3, BTN3A2, C11orf71, C1GALT1C1L, C1RL, C5orf22, C8orf88, C9orf40, CA13,
CABYR, CACNB1, CACUL1, CALHM2, CAMK1D, CAMK2D, CAPN12, CARD16, CARMIL2, CARNMT1, CASC3, CASK, CASP10, CASZ1, CATSPER1, CAVIN1, CAVIN2, CAVIN3, CBX3, CBX5, CCDC142, CCDC144A, CCDC169, CCDC169-SOHLH2, CCDC184,
CCDC188, CCDC3, CCDC82, CCDC85C, CCN5, CCNB1IP1, CCNI, CCNK, CCPG1, CD164, CD2AP, CD38, CD74, CDC123, CDC42BPB, CDC50A, CDC73, CDH24, CDHR1, CDK13, CDK17, CDK2, CDKN2A, CDKN2C, CEBPD,
CECR2, CELF2, CEMIP2, CENPK, CENPV, CEP164, CEP170B, CEP55, CEP70, CFAP251, CFL2, CFLAR, CGGBP1, CGN, CGREF1, CHCHD7, CHD7, CHD8, CHMP1B, CHORDC1, CHRNB1, CHST15, CHST3, CHST6, CHSY1,
CHTF8, CHUK, CIB2, CIC, CKB, CLDN1, CLDN23, CLN8, CMIP, CNBP, CNN2, CNOT6L, CNOT7, CNRIP1, CNTNAP3C, CNTROB, COBL, COCH, COL18A1, COL3A1, COL4A1, COMMD2, COPS2, COQ8B, CPM,
CPSF2, CRACR2A, CRACR2B, CRAT, CREBZF, CRIM1, CRK, CRKL, CRYZ, CSGALNACT2, CSKMT, CSNK1A1, CSNK2A2, CSTB, CT83, CTBP2, CTDSP2, CTIF, CTNNA1, CTSK, CTSL, CTTN, CUTC, CWC27, CXADR,
CXXC1, CYB5B, CYBA, CYBB, CYBRD1, CYP24A1, CYP4F3, DAAM2, DAPK1, DAW1, DAZAP2, DBF4, DBNDD1, DBNL, DCAF6, DCLRE1A, DDIT4L, DDX39B, DDX3Y, DDX43, DENND1A, DENND5A, DENND5B, DEPDC1, DEPDC1B,
DEPDC7, DGKD, DGKG, DHX36, DIMT1, DIP2A, DIPK2A, DKK3, DMKN, DMRTA2, DMTF1, DNAAF2, DNAJA4, DNAJB11, DNAJB12, DNAJB14, DNAJB4, DNAJC13, DNAJC21, DNAJC6, DNM1, DNMBP, DONSON, DPH7, DPP8,
DPY19L1, DPY19L3, DQX1, DROSHA, DSC3, DSG2, DTD2, DUOXA1, DUSP12, DUSP13A, DUT, DYRK1A, EAPP, ECE1, ECHDC3, ECT2, EDEM3, EDIL3, EED, EFNA5, EGLN1, EHBP1L1, EHD2, EHMT1, EI24,
EID1, EID3, EIF1AY, EIF4A2, EIF4E, EIF4G1, EIF4H, ELOF1, ELOVL6, ELOVL7, ELP2, EMB, EME2, EMG1, ENPEP, ENTPD7, ENTR1, EOGT, EPDR1, EPG5, EPN2, EPS8L2, ERAP2, ERBB2, ERBIN,
ERC2, EREG, ERI1, ERICH1, ERLIN1, ERRFI1, ESCO1, ESPL1, ESYT3, ETF1, ETFA, ETV5, EVC2, EXO5, EXOC3, EXOSC2, F2RL2, FA2H, FAABTP, FAF1, FAM111B, FAM120A, FAM120AOS, FAM131A, FAM135A,
FAM177A1, FAM20B, FAM219A, FAM24B, FAM76B, FANCC, FANCG, FAT4, FBXL5, FBXO10, FBXO17, FBXO4, FBXO45, FCGR2B, FDFT1, FECH, FEM1B, FGD4, FGD6, FGF12, FGFR1, FJX1, FKBP10, FKBP11, FKBP14,
FKBP5, FKBP9, FLII, FLT4, FMNL2, FMNL3, FNDC3B, FOSL2, FOXE1, FOXJ1, FOXK1, FOXL2, FOXL2NB, FOXN2, FOXO3B, FRS2, FUBP1, FURIN, FYTTD1, FZD6, G2E3, G3BP2, GADD45B, GADD45G, GALC,
GALNT1, GALNT14, GALT, GAREM1, GARS1, GATA2, GATM, GCLC, GCLM, GCNT3, GCNT4, GDE1, GGNBP2, GHR, GIPC3, GJB7, GLCCI1, GLG1, GLS2, GNA15, GNAQ, GNB4, GNB5, GNG4, GNPDA2,
GNS, GOLGA6C, GOLIM4, GOLM1, GOLPH3, GOSR1, GP1BA, GPAT3, GPC1, GPRIN1, GPX3, GPX7, GPX8, GRAMD1B, GRAMD2A, GREB1L, GRHPR, GRK3, GSR, GSTM1, GSTO2, GTF2A1, GTF2I, GTPBP2, GTPBP4,
H1-10, H1-2, H2AC19, H2AZ1, H2BC12, H2BC21, H3-7, HABP4, HACD4, HAPSTR1, HAUS2, HBEGF, HDIP1, HEATR5A, HECTD1, HECW1, HECW2, HEG1, HELLS, HELQ, HENMT1, HERC6, HERPUD2, HES7, HEXA,
HEYL, HFE, HIC2, HIKESHI, HKDC1, HLA-B, HLA-C, HLA-DMB, HLA-DQA1, HMCES, HMG20B, HMGCS1, HNF1B, HNRNPA2B1, HNRNPC, HNRNPD, HNRNPUL1, HOMER2, HORMAD2, HOXB6, HOXB7, HOXB8, HOXC10, HOXD9, HPDL,
HPSE, HRNR, HSD17B11, HSD3B7, HSPA13, HTATIP2, HTR1D, HYCC1, HYCC2, IBTK, ICA1, ICAM1, ID2, ID3, IFNAR2, IFT80, IGF1R, IGF2BP1, IGFBPL1, IKBIP, IL10RA, IL1R1, IL1RAP, IL36R, IL6ST,
INA, INO80C, INTS1, INTS12, IPO9, IRAK3, IREB2, IRS2, ITFG1, ITGA1, ITGA5, ITGAV, ITGB5, ITSN1, IVNS1ABP, JADE1, JAKMIP3, JOSD1, JTB, KAT2A, KATNAL1, KAZALD1, KBTBD2, KCNAB3, KCNH1,
KCNK3, KCNQ3, KCNQ5, KCTD19, KCTD20, KCTD9, KDM5D, KDM6B, KIAA0319, KIAA1328, KIAA1614, KIF21A, KIF23, KIF2A, KIRREL1, KITLG, KLB, KLC1, KLF13, KLF6, KLHL28, KLHL7, KLHL8, KMT5A, KPNA4,
KRABD1, KRR1, KRT7, KYNU, L2HGDH, LAMA5, LAMC1, LAMC3, LARP4B, LATS2, LBX2, LDAH, LGR4, LHFPL3, LHX1, LIAT1, LIFR, LIG4, LIMA1, LIMCH1, LIN7A, LIN9, LIPH, LMBRD2, LMCD1,
LMNB2, LMO3, LMO7, LOC102724560, LONRF2, LRCH3, LRP10, LRP12, LRR1, LRRC37B, LSM14A, LSR, LTA4H, LUZP1, LY6K, LYN, LYPLA1, LYST, LZTR1, MAFG, MAFK, MAGEB2, MAGI3, MAMDC4, MAN2A1,
MAP10, MAP2K3, MAP3K12, MAP3K14, MAP4K3, MAP7D3, MAPK6, MAPK8, MAPKAP1, MAPRE2, MARCHF4, MARCHF6, MARK3, MARVELD1, MATCAP2, MBD1, MBD4, MBIP, MC1R, MCL1, MCM10, MCM3AP, MCMBP, MCPH1, MCTP2,
MCU, MCUB, MDGA2, MDM2, MED12L, MED15, MED17, MEF2A, MEF2D, MEGF8, MEGF9, MEIOC, MELK, MELTF, METAP1, METAP2, METTL17, METTL3, MEX3B, MEX3C, MFAP2, MFF, MFGE8, MICAL3, MICU1,
MIDN, MIEF2, MIER2, MIER3, MINDY1, MINPP1, MITF, MLLT3, MLNR, MMP15, MMUT, MOCOS, MOGAT2, MORF4L1, MORF4L2, MPPE1, MPV17L, MRM1, MRPL15, MRPL32, MSANTD3-TMEFF1, MSL1, MSRB3, MT1A, MT1E,
MTA1, MTA3, MTERF4, MTHFD1, MTHFD2, MTMR12, MTMR9, MTRR, MYBL1, MYBPH, MYCBP2, MYEF2, MYH10, MYL12B, MYO1E, MYO3A, MYO7A, MYOM2, MYPN, N4BP1, NAAA, NADK2, NAGLU, NAP1L1, NAP1L5,
NAPRT, NAT8, NCAPG, NCEH1, NCLN, NCOA7, NCS1, NCSTN, NDC80, NECAB1, NECTIN1, NECTIN2, NEDD4, NEFM, NEK7, NEK9, NEMF, NEO1, NETO2, NFE2L2, NFIA, NFKB1, NFKBIA, NGF, NGRN,
NINJ2, NIPAL2, NIPBL, NIT1, NKX2-1, NKX2-4, NKX2-5, NKX2-8, NLGN2, NLN, NMT2, NNT, NOD1, NOLC1, NOTCH3, NOVA1, NPC1, NPL, NPLOC4, NPRL3, NPTN, NQO1, NQO2, NR0B1, NR2E1,
NR3C1, NR4A1, NR4A3, NRAS, NRG4, NRIP3, NSMAF, NSUN2, NT5E, NTN1, NTN4, NUAK2, NUBPL, NUDT19, NUMB, NUMBL, NUP155, NUP42, NUP54, NXN, NXPE3, OCIAD1, OCLN, ODR4, OPTN,
ORAI3, ORMDL2, OSBPL11, OSBPL9, OSGIN1, OSMR, OSTF1, OSTM1, OTULIN, OXCT1, OXER1, P2RY1, P3H1, P3H2, P3H4, PAFAH1B1, PAFAH1B2, PAFAH1B3, PAIP1, PALM2AKAP2, PALS1, PAQR3, PAQR7, PAQR9, PARP6,
PARP8, PAWR, PAXBP1, PBX3, PCDHA2, PCDHA3, PCDHA6, PCDHA7, PCDHB13, PCDHB2, PCDHB5, PCDHB6, PCDHB7, PCDHGA5, PCDHGA7, PCDHGC3, PCF11, PCMTD1, PCSK7, PCYT1A, PDCD10, PDCD6, PDE3B, PDE4A, PDE4D,
PDE8A, PDXK, PELI1, PEX26, PFAS, PFKP, PGAP1, PGAP4, PHETA2, PHF12, PHF19, PI4K2B, PIAS2, PICALM, PIEZO1, PIGS, PIGX, PIK3CA, PIK3R4, PIP5K1A, PITX2, PKN1, PKN2, PLAG1, PLBD1,
PLEKHA8, PLEKHG2, PLEKHG4, PLEKHG4B, PLEKHH3, PLEKHS1, PLLP, PLOD2, PLPP2, PLS1, PNKD, PNMA1, PNMA2, POFUT2, POGLUT3, POGZ, POLE2, POLGARF, POLR2A, POLR3C, POPDC1, POU4F1, POU6F1, PPM1B, PPP1R12A,
PPP1R14A, PPP1R1C, PPP1R26, PPP1R3B, PPP1R3C, PPP2R3C, PPP2R5C, PPP3CA, PPP4R3A, PPRC1, PPWD1, PPY, PRAF2, PRC1, PRDM13, PRDM15, PRDX1, PRH1, PRKAA1, PRKCI, PRKCQ, PRKD2, PRMT2, PRORP, PROS1,
PROSER3, PRPF4, PRPF40B, PRR19, PRR3, PRSS23, PRSS51, PRTFDC1, PRTG, PRXL2A, PSAT1, PSMA4, PSMA6, PSMC1, PSMD11, PSME3, PSTPIP2, PTAR1, PTBP3, PTCH1, PTEN, PTGR1, PTPDC1, PTPMT1, PTPN12,
PTPN14, PTPN3, PTPN9, PTPRE, PVR, PYGL, QNG1, QPCT, QRFPR, QSOX2, RAB2A, RAB2B, RAB31, RAB38, RAB3B, RAB3IP, RAB5C, RAB7A, RAB8B, RABGAP1, RACGAP1, RAD23B, RALGAPA1, RANBP1, RAPGEFL1,
RASAL2, RASEF, RASGEF1A, RASGRF2, RASL12, RASSF3, RB1CC1, RBBP8, RBM24, RBM7, RBMS2, RC3H1, RCHY1, RCOR1, RDX, RECK, RELL1, REXO2, RFK, RFLNB, RFWD3, RFX5, RFX7, RGPD1, RGS20,
RGS3, RHBDD3, RHOBTB3, RIMBP3C, RIMOC1, RIMS2, RMI1, RMP24, RNASEH1, RNASEL, RNF115, RNF138, RNF212, RNF41, RNLS, RO60, ROCK1, RPL17-C18orf32, RPL22L1, RPL37, RPL4, RPN1, RPRD1A, RPS20, RPS29,
RPS4Y1, RPSA2, RRAD, RRP1B, RSKR, RSPRY1, RUBCN, RUMY3, RUSC2, RUVBL1, RXYLT1, RYR1, SACK1A, SACK1G, SAMD4A, SATB2, SAV1, SCAF4, SCARB2, SCARF1, SCFD1, SCN9A, SCRN1, SDCBP, SDF2,
SDR42E1, SEC14L6, SEC23A, SEC62, SECISBP2L, SEMA3C, SEMA3E, SEMA4B, SENP1, SEPTIN10, SEPTIN14, SEPTIN7, SERPINB9, SERPING1, SERPINH1, SERPINI1, SESN3, SETD6, SF3B3, SFMBT2, SFR1, SFTPA2, SGMS2, SGSM2, SGTB,
SH3BGRL, SH3KBP1, SHC1, SHCBP1, SHOC1, SHOC2, SHPK, SIDT2, SIGMAR1, SIL1, SIN3A, SIX5, SKA1, SKAP2, SLC10A4, SLC12A4, SLC12A8, SLC16A13, SLC16A3, SLC16A5, SLC17A8, SLC19A3, SLC25A21, SLC25A37, SLC25A40,
SLC27A2, SLC30A9, SLC35B2, SLC35G2, SLC38A10, SLC39A6, SLC39A8, SLC41A2, SLC43A3, SLC44A1, SLC46A3, SLC47A1, SLC4A4, SLC6A17, SLC6A3, SLC6A6, SLC71A2, SLC75A1, SLC7A11, SLC7A5, SLC9B2, SLCO2A1, SLCO2B1, SLCO4C1, SLFN12,
SLTM, SMAD2, SMAD4, SMARCAD1, SMC4, SMIM14, SMIM15, SMNDC1, SNRNP48, SNRPA1, SNW1, SNX13, SNX27, SNX6, SOS2, SOWAHC, SOX17, SPAG5, SPART, SPATA31H1, SPATS2, SPG7, SPPL2A, SPSB4, SPTAN1,
SPTLC1, SPTSSA, SRD5A1, SREK1IP1, SRGAP2B, SRGAP2C, SRP54, SRSF12, SRSF8, SRXN1, SS18, SSH1, SSH2, ST3GAL2, ST6GALNAC3, STAMBPL1, STARD3NL, STAT3, STAT4, STAT5A, STAT5B, STAT6, STEAP1B, STING1, STK24,
STK31, STK32A, STOM, STOX1, STRN3, STX11, STXBP5, SUB1, SUMF2, SUN1, SUN2, SUPT6H, SUSD1, SUSD5, SV2A, SWAP70, SWI5, SYCP2L, SYDE1, SYNE1, SYT1, SYT12, TAF1D, TAF3, TAF7,
TAOK3, TAPBPL, TARS1, TAX1BP1, TBC1D10C, TBC1D12, TBC1D30, TBC1D3L, TBK1, TBL1XR1, TBX4, TCEA1, TCF24, TDRD5, TEAD1, TEDC1, TENT4A, TEP1, TET2, TEX15, TFPI, TFR2, THAP7, THBD, THBS1,
THEM4, THEM5, THOC7, TIAM1, TIMELESS, TIMM17A, TIPIN, TJP2, TKTL1, TLCD1, TLCD2, TLCD5, TLE4, TLR1, TLR6, TM6SF1, TMEM106A, TMEM108, TMEM123, TMEM135, TMEM184A, TMEM215, TMEM245, TMEM259, TMEM267,
TMEM41B, TMEM42, TMEM44, TMEM68, TMF1, TMLHE, TMOD3, TMPO, TMSB4Y, TMT1B, TMTC3, TMX1, TNFAIP1, TNFAIP2, TNFRSF10D, TNFRSF1A, TNFSF12-TNFSF13, TNFSF9, TNNI3, TOR1A, TOR1AIP1, TOR1AIP2, TOR1B, TOR4A, TOX4,
TP53, TP53I3, TPGS2, TPM1, TPM3, TPRA1, TPST1, TRAF1, TRAF4, TRAPPC10, TRAPPC13, TRAPPC6B, TRAPPC8, TRIM6-TRIM34, TRIM7, TRIO, TRIP13, TRMT1L, TRNP1, TRPC1, TRUB1, TSPAN14, TTC33, TTC5, TUBA1A,
TUBB6, TUBG2, TUFT1, TUSC3, TWIST2, TWSG1, TXNDC12, TXNRD1, TXNRD2, UBA3, UBASH3B, UBE2D3, UBE2G1, UBE2K, UBQLN1, UCHL1, UCHL5, UCP2, UGCG, UGDH, ULK2, ULK3, UMPS, UNC13B, UNKL,
UPP1, USH1C, USP18, USP22, USP25, USP43, USP44, USP6NL, USP9Y, UTY, VAMP1, VAPA, VAV2, VCP, VCPKMT, VEZT, VILL, VIM, VLDLR, VMP1, VPS13B, VPS35L, VPS37A, VPS41, VSIG10L,
VSIR, WAPL, WASF1, WDR59, WDR62, WDR73, WIPF1, WSB1, XAGE1A, XK, XPR1, XXYLT1, YAP1, YEATS2, YWHAG, YY1, ZBED11, ZBTB10, ZBTB20, ZBTB35, ZBTB37, ZBTB38, ZBTB4, ZBTB41, ZCCHC8,
ZDHHC18, ZDHHC2, ZDHHC8, ZFAND5, ZFP28, ZFP30, ZFP36, ZFP37, ZFP69, ZFP82, ZFY, ZHX1, ZIC1, ZIC4, ZKSCAN7, ZMAT1, ZMIZ2, ZMYND8, ZNF140, ZNF146, ZNF155, ZNF180, ZNF219, ZNF223, ZNF229,
ZNF232, ZNF233, ZNF235, ZNF24, ZNF268, ZNF276, ZNF280A, ZNF283, ZNF285, ZNF300, ZNF311, ZNF345, ZNF354C, ZNF367, ZNF382, ZNF397, ZNF420, ZNF470, ZNF470-DT, ZNF502, ZNF512, ZNF518A, ZNF544, ZNF560, ZNF568,
ZNF569, ZNF572, ZNF582, ZNF583, ZNF585B, ZNF599, ZNF607, ZNF655, ZNF680, ZNF714, ZNF718, ZNF747, ZNF75A, ZNF790, ZNF793, ZNF829, ZNF839, ZNF84, ZNF875, ZNF879, ZNF883, ZNF90, ZNRF2, ZP3, ZRANB1,
ZSCAN12, ZSCAN18, ZSCAN30, ZSWIM6, ZWILCH, ZYG11A

Down-regulated or lower (1332):
PLPP6, TBX3, HDAC9, RGS14, QKI, ARL8B, DKK1, TRIM9, CXCL1, STAC, GLRB, SIDT1, STEAP4, HSPE1, TNNT1, UBE2V1, PRRC2C, GTPBP10, ACSL1, CPVL, CUEDC1, BHLHE40, NSF, TBC1D9B, SERPINB3,
GLB1L2, SRGN, ARHGEF4, CCDC69, ACOT7, ECHDC1, MAP4K4, GPC2, TRIM58, PKN1, PALM3, NES, NEDD4L, SAR1A, PACSIN1, LDLR, H3C7, EN2, SECTM1, EEPD1, LOXL4, INHBB, PPARG, PRELID3B, GRSF1,
GM2A, TSNARE1, HMGA2, RFTN1, EPHA3, ARHGAP31, SPOCK1, ERCC6L, SPATS2L, PNPLA8, SIRPB1, AGTR1, TGM2, HOXB13, PRAC2, GYG2, TTYH2, PRPS2, SLTM, ANO9, SSBP2, RASA4B, ARMC10, SEMA6B, GNPDA1,
CD44, HSPD1, PLOD3, ZNF251, TOMM70, BHLHE41, ONECUT3, ATG7, RASSF2, NCK2, CTTNBP2, ANO1, DCTD, AP2A1, FN3K, RNF144A, LHX5, RTKN2, DPP4, LAMA4, RCN3, SIRPA, PRXL2B, C8orf33, S100A2,
ATG16L1, PLXNB1, GFUS, PTHLH, SLC45A4, NRXN2, CIMAP3, TFAM, GRB10, GALNT15, B4GAT1, SATB1, MRPS26, SHISA8, SHROOM2, LARS2, ADGRF1, RAMP1, DIRAS1, CNTNAP2, MSL3B, EVA1A, PRNP, NFIX, SMAD1,
AFAP1, RNASE12, MND1, TECPR1, C1orf174, ZSWIM8, SMOC1, ANXA7, CENPVL3, ALDH1A3, RTL5, HSH2D, ANXA11, DNAJC2, IMMP2L, DDX27, AZIN1, CCN3, HSPA1A, DCLK1, CISD1, EPHB4, CCNY, IL13RA2, DAGLA,
FRAT2, NDUFA5, SLC22A23, SLC35E2B, HTR6, SH2B2, GNL3L, HSPH1, PLPPR5, CYB561, ITPKB, NOTCH2NLR, PROM2, H3-3B, NUB1, PCBD1, CKMT1B, FZD4, IMMT, GRHL2, RPL14, PXDN, PSMC2, COL1A1, PTGR3,
TCF7, GFPT2, GJB6, TRIM56, P2RX7, ABHD10, OXTR, MMP1, PABPC1, NPY, MAL2, HMGB2, ZMIZ1, GUCY1B1, SEMA7A, NOL4L, ATXN7L1, ADAM8, SEM1, AK1, ZNF365, HMGN5, ALDH4A1, CDH2, CENPL,
FABP4, PARG, CPSF1, THSD7B, BMP7, NPTX2, EIF3E, WT1, CRY1, GRIP2, TES, CBR4, ABCD1, SLIT2, DTX4, CDK5RAP1, SERPINE1, RINT1, F2R, BICDL2, DGAT2, TUSC1, INHBA, ARID5B, CBX8,
GXYLT2, NPRL2, VEGFC, INAVA, NR2F1, SYTL2, YWHAZ, KLHL20, LARGE1, TRIR, GLIS1, CD302, FBXL7, ESRP1, TSEN2, PPFIA3, MARCKSL1, RPIA, FAM107B, ZNF490, C3orf18, MCM7, GAA, MAN2B1, ABCF1,
KCNK2, SDCCAG8, ACSL3, GRAMD4, PLD6, NELL2, SRP68, PPIF, TBX1, CDH19, EFNB1, TOP1, THNSL1, TPRG1L, CILP2, GPC3, CAMKK1, PNKP, TCEA3, SSTR5, VANGL2, KIF1A, ALOX5, STEAP1, NYNRIN,
GJA1, XYLB, SPEG, TRMT6, TMEM178B, CEP104, RAD9A, IMPDH2, SERPINE2, CASKIN2, AARD, ADARB2, ZNHIT1, SLC25A13, MOSPD3, MMRN1, NRP1, ZBTB18, PAICS, DLG5, MPRIP, SLC6A8, MKRN2, LRRC8E, ELAVL2,
ACTN1, STIMATE, ESPN, STX1A, CADM3, PRAC1, VPS50, CBLN1, KDR, ANK1, TNS1, MLPH, SNX9, TNFRSF18, PRPF31, TNS4, ANO8, XRN2, GAP43, NOX5, SH3PXD2A, COL13A1, NFASC, EPHA1, ZNF83,
WNT9A, SNN, RFX8, SDHAF3, KCTD8, CLSTN1, RNF103-CHMP3, RPS24, IFI30, FGF13, SMKR1, PTPRU, PCOLCE, EPHB1, EMX1, EFNB3, C3orf70, PRDM16, PHKA2, IGFBP4, HEBP2, MAN1A1, TAC4, POLM, CAMK2G,
EPCAM, SNCA, ACSS1, EPB41L3, VCAN, SETBP1, LRATD1, KALRN, FCHO1, RBP4, GJB2, SHANK3, PNPO, SSPN, KCTD12, GABRB3, MTHFD2L, BMP2, ATXN10, IGSF1, PRR12, TM7SF3, PPID, DOC2B, HPGD,
PXK, DCAF12L2, IL7R, RALY, STMN3, PEA15, SEC24C, PCDH18, SARDH, MTHFD1L, SLC2A4RG, GRIN2B, KHDRBS3, PKMYT1, AP3M1, WHRN, LTV1, WRAP73, UTS2, CLDN11, FST, COL27A1, NRP2, TNFRSF19, PPP3CB,
CKMT1A, LRATD2, PHLDA3, SALL3, CHAMP1, FBXL16, FN1, CYRIB, HEBP1, DNAJB1, MED21, KIRREL3, INSYN2B, TOM1L2, RBIS, LBX1, KLC3, ANPEP, EPHX2, EIF1AX, ERGIC3, GUCY1A1, MAVS, PLD5, AFF2,
KIFC2, RAD23A, OSBP2, SLC16A14, ZBED4, GIGYF1, OR2W3, CSE1L, EBF3, TMEM192, MOB3B, EIF4E3, CRNKL1, OSBPL5, ZNF428, SNX25, PLTP, MFAP3L, AGAP5, ICOSLG, CENPU, DARS2, WDR72, HSPA1B, SHH,
SHISA2, RBM6, ACKR3, NT5DC2, RASSF3, ADAM11, IRS1, SYTL3, ADAMTS1, ANGPT1, CTPS2, RAB3A, FOXF1, CA9, FBLN1, FYN, COPS6, SLC16A2, ANO10, SERPINB5, SYAP1, ALDH7A1, SHFL, RIPK2, GABRQ,
RBBP5, COL22A1, PRSS8, CCDC47, TMEM9, SH3RF1, KCNB1, MICOS10, KAT6B, TMEM230, ONECUT2, PPFIBP1, ADAM19, CCND2, RTN4RL1, NOTCH1, TOX3, SYPL1, SLC26A9, MAPK13, SLITRK5, TRAM1, CD55, TRPC4AP, RTL6,
NANP, CDKN2AIP, CDH11, RAI1, LOC102724023, REEP6, DOCK6, SMN2, GATA3, FAAP20, PGPEP1, PDE12, UPF3A, PODXL, ARHGDIB, BMP4, C1QTNF1, PSME1, PREX1, ZNF496, TEX261, VAV3, RASA4, TMEM43, DHPS,
HHIP, CRTAP, GAS1, TSC22D4, VPS28, UQCC1, FRMD3, MAGED4, MRPS16, GALNT3, RRP9, SPINT1, RUNX2, ZNF706, PRKCSH, CHMP2A, SYS1, TMEM74, BTBD3, SERPINB2, CEP41, ULBP3, SNORC, UNC13D, RIPK4,
TSHZ1, ZNF394, CHD6, CIAO1, CCNI, SOD2, MAT2A, PLCL2, PCDH20, PLCG1, HS3ST3A1, PTPRD, GPC4, LGALS3BP, NUDT10, TMEM52, ARL2, TBL1X, DHRS3, FHL2, TBKBP1, WNT5A, SYK, IQCJ, DSCC1,
FZD8, BCAP29, UPRT, ABHD14B, VDAC2, FAM78B, PLAU, LCN2, CTNND2, METTL13, AGA, SLC27A5, PTPRN2, MSL3, ROBO4, IER2, ZSWIM7, DUSP7, KRT6A, FTSJ3, HSPB1, PKIB, ACP7, PIK3R2, GPRC5C,
ERCC6, CRMP1, PCTP, EPGN, UTP18, AP1S3, PID1, VEPH1, PEX3, RASAL1, HAS2, GNAO1, IL33R, THBS2, PAX2, CDK11B, PABPC5, SLITRK6, FCGRT, TENM3, MAP2K6, NVL, CXCL6, KCNIP3, FAM149B1,
SOX21, DVL1, PELI3, B3GAT1, SAMD9, TRIM2, B3GNT7, HS6ST2, SLC39A4, NTNG2, PRPF6, MRPL18, CFAP97, GID4, RPE65, SCN3B, PDZRN3, LINGO2, SYT9, DRG2, DTL, LOXL1, GSDMD, PDGFRA, NXPH4,
CFH, ZNF503, DCAF13, RGMB, SLITRK4, MARCKS, SULF2, ITGA8, BAIAP3, ZNF703, ZNF3, POLR3A, ST13, SCGB1D1, BCAR3, MRPL35, KRTAP5-10, FOXQ1, WASHC2A, BET1, OR8G5, DNPEP, LINGO1, RNF123, WDTC1,
ORAI2, SLCO5A1, GLIPR1, CLIP2, CNRIP1, SCARA3, IL17RD, GTPBP3, COQ8A, ANKLE1, GDF6, DPYSL4, FBP1, PDHB, KIF21B, PDGFC, RAB36, FABP5, PAAF1, ARFIP1, RSAD1, KIF3C, LYPD1, AP4M1, AMDHD2,
EIF5A2, DTD1, MAP9, UBE2QL1, TSPYL5, SGCD, ZFPM2, EXOC1, NDUFA10, NADK, TNNI1, BBS1, TNFRSF14, CALM1, HID1, ECD, FOXA2, LRWD1, KCNQ2, CRBN, SPTBN2, GNL3, C6orf132, POLD1, VIPR1,
EYA2, MAP7, FUT8, SLITRK2, KRT6B, AP1S1, TBC1D16, CORIN, PLA2G7, DNER, MAPRE1, ABHD5, HMGN2, CUL2, CAPN2, ST3GAL1, DYNC1I2, ULBP2, CKAP4, EYA1, GPRC5B, PDAP1, CPOX, HSPA9, CDK1,
DGKE, SIM2, AREG, SHC4, LZTFL1, TCF19, GALNT10, RAB27B, B3GNT3, PELI2, PDE2A, TTC7B, TC2N, LPL, TLL1, SRC, RECQL4, SND1, VPS16, PEX16, DLGAP4, ZNF473, ZNF804A, PNPLA4, SCARA5,
LYRM1, S100A9, STARD7, OCA2, RPS6KA2, NDST2, CAV1, CHMP4B, COL6A2, DNAJC11, CHCHD1, NTRK1, GLB1L3, MYC, EPB41L1, TGFBR3, FAR2, FGFR1OP2, HUNK, PREX2, CDK14, UNC13A, CHMP2B, COPS3, WNT3A,
SOX9, MIPEP, FBXO32, NRBF2, PPP6R1, ENTPD2, SERINC5, TMEM47, DYRK3, C2CD2, PLRG1, TMEM70, ZNF536, ADGRL3, PRDX2, APLN, TRIB2, NOG, NRCAM, VTI1B, GALNT6, SERPINB7, RAB3D, ACAA1, SOX7,
HAS3, TSR2, HDAC11, SERP1, LXN, KLHL21, SP8, NR1D2, TEX2, FGD1, RNASET2, GLI3, PLOD1, TNPO2, RUNX1T1, TTI1, SMURF1, KRT81, LAS1L, CBX2, CHRDL1, POLR2J3, PTN, PMEPA1, ABTB3,
TXNIP, EPHB2, METRN, DNAJC9, OAS2, KLHL14, KLHL42, MAP3K4, MKX, INPPL1, KRT15, TCN1, DUSP4, PINK1, DBH, AGFG2, CDYL2, IFT57, AGMAT, ETV1, DLX1, DEF6, CAMKV, INTS13, MEX3A,
KLK6, TRAPPC9, MPP3, WIPF3, HS3ST3B1, POLD3, SLC8B1, COL6A1, ZSCAN25, CCRL2, NOP56, SLC49A4, ACSF2, HSPA4, ITGB4, SLC25A4, TMEM255B, IGF2, MAGED2, NOVA2, TUBB4A, HOXB9, ADGRB1, ETNK2, MPC1,
CYFIP2, ZIC2, PPP1R16A, CPAMD8, DSEL, BHLHA15, CLASP1, VPS26A, SKI, ARPC1A, FSTL1, RAI2, ASAH2B, PRAME, MVB12B, SULF1, PABPC4L, EPAS1, SMARCD3, IL17RC, KCNK1, CRELD2, PPA1, PDLIM4, SCARF2,
L1CAM, CCDC71L, CCDC124, PRICKLE1, NETO1, CTNNBIP1, ERCC2, PIK3C2B, DRD2, PLEKHF2, BEX4, RASSF8, FZR1, CSPG4, MYRF, HOOK2, ACE, TRIP6, SLC45A3, HIVEP3, ZFTRAF1, CREG2, CDK18, EYA4, PLEKHA2,
ORC5, ELMO2, IFT22, ASB9, NTF3, DCAF4, STAP2, PTGFR, SLC35F1, CPQ, SLC16A9, APOBEC3C, TGIF2, C1orf116, TMEM92, LPAR1, FOXRED2, KCNJ8, PDHA1, CA12, PCDH9, PUS7, HAGHL, NPTX1, NKX2-2,
GPC6, ARHGAP6, SPDEF, GTF3A, TENM4, TOP1MT, HOXA9, SEZ6L2, ACBD3, PRKAR2A, PILRB, FITM2, STXBP6, PARD3, SHISAL1, AIF1L, SNX31, PARP9, GNPAT, NMNAT2, ZNF791, KIAA0040, ADO, SCN5A, ALX4,
OGDHL, PACC1, NONO, LTBP1, DMBX1, IFITM3, MORC4, FGFBP1, SMARCA4, SAMHD1, APBA2, CRY2, EHF, FBLIM1, PHF8, ITGBL1, ARL4C, FAM43A, BRINP2, TMEM254, PHACTR3, CD24, RAB6A, FOXF2, ATAD3A,
SYTL1, SLCO3A1, FRMPD4, PRDX5, SUPV3L1, LMF2, NIPAL4, RBM48, MTDH, TIMP3, RPL22, TONSL, TLR2, ST14, MYB, SEMA3A, ATP2B4, DPP3, XYLT1, FERMT1, KCNH2, MRPS35, ITPRID2, MSX1, NRXN3,
RETSAT, HSP90AA1, TCP1, CPA6, P3H3, WDR89, PWWP3B, ADCY9, EIF2S3, DPF3, ACOD1, ADGRB3, PIGC, LAMTOR4, CBLL1, LDHD, NAA50, SPRY1, MMP23B, SRPX, JPH1, TAF1A, NAP1L3, CDHR3, SH3BP5L,
ADGRL2, RRAGD, EML1, NAMPT, ARSD, BEND5, EPHB6, NSFL1C, ZNF136, LAD1, RGS7BP, CACNA1H, TNFRSF25, ANXA10, SLC24A4, AUTS2, RIN1, ZCCHC24, CHRFAM7A, EBF4, MIB2, COL9A3, CMPK2, SLC1A4, ALPL,
SACM1L, GMDS, MIMS2, ISL1, BICC1, PKIA, IL20RA, ISOC2, ZNF853, NPTXR, PHKA1, FYB1, ZNF439, NDRG3, ITGB8, DCBLD1, LEF1, AGR2, MYO7B, VCF2, EMP1, SLC35E1, CCDC9B, GPR153, NCAM1,
CD40, DENND2A, GAMT, EMC2, PTX3, ZWINT, EPN3, FHIP1A, GPR156, GUK1, EXT1, SLC1A3, BMAL2, NGEF, STK32B, ADCK5, RBM25, ILF3, ADGRG1, CPSF4, SLC4A3, TMEM125, PRIMA1, GALNT9, ADAMTS14,
TM9SF4, RBBP7, SP6, PRPF38B, CBFA2T2, ACOX1, TAGLN3, SH3TC2, EIF2D, DECR1, PER2, PPP1R14C, PPP6R2, ANKRD30A, ABCB7, CPA4, AK5, LRRC4B, BEX2, FOXC1, G0S2, FOSL1, ACSS2, TOX4, DDX59,
PLEKHG5, KCNMA1, ARF1, TWIST1, SLC43A1, GABRA5, CALR, PLEKHA6, DSN1, KRTAP4-16, ATG3, ATG5, RARB, NCOR2, NALF2, SLC12A9, TRIB1, KCNG1, SHISA3, PERP, ZNF248, TTC38, PGM5, COG2, TNNC1,
KRT75, SAMD5, IFI16, KCNJ2, EXD2, VPS39, ERGIC2, CALB2, LPIN3, PAQR5, ZNF385D, DSTN, CPNE1, FZD2, TERF1, GABRA3, PITRM1, DGAT1, PARP1, P4HA1, IKBKE, C5orf46, FOXL1, SPTLC3, CXCL8,
RAC2, B4GALNT4, WIPI1, SUCLG1, GNG2, PKP1, SERPINB4, KCNJ12, KCNH8, SOX8, POU2F2, RPS4X, LACTB2, PM20D1, ZNF395, WNT6, GDPD5, CTNNBL1, LONP1, PCDH17, PPP1R15B, DIO3, IQSEC1, KLK5, TRIM25,
KCNU1, CNTFR, PNPLA6, CDA, VASH1, RAB32, ARHGEF7, SIGIRR, DYSF, POLR2J, FSTL3, CLCN4, C6orf118, ENC1, PTPRR, RNF157, CA8, ZNF521, PDPN, EDARADD, LIN9, EPHA8, CCDC6, CIART, NPAS2,
ATL1, YWHAB, TRPV4, BLOC1S3, TMTC1, PLXNA2, CR2, SYNJ2, MCF2L, FAM13C, HTRA3, RNF182, LPCAT2, IDH2, GPC5, LAMB1, CCNL2, CREM, OR8G3, KCNA1, ACAP3, P4HA2, ZNF469, MUC13, RDH10,
CDH13, CERS4, COL8A1, HOMER3, SSU72, JAG1, WNT7A, SMAP2, ARHGAP39, SH3RF3, CLMP, GPM6B, SCRIB, HOXD13, STK35, EDA, TOMM34, PTK7, PYGB, PMPCB, GPR87, DERL1, EFNB2, ATP1A3, CPNE3,
CSRP2, DNAAF3, TRHDE, KIF3B, ADORA2B, STK38L, PGBD5
